denatonium benzoate-3123
Homo sapiens, Enrichr library Old CMAP

Set type: genes differentially expressed after treatment with a drug or compound
Resource: http://www.broadinstitute.org/cmap/

Up-regulated or higher (100):
- RSPH14 (radial spoke head 14 homolog)
- IDUA (alpha-L-iduronidase)
- CNNM4 (cyclin and CBS domain divalent metal cation transport mediator 4)
- GPR153 (G protein-coupled receptor 153)
- COPE (coat protein complex I subunit epsilon)
- HOXC4 (homeobox C4)
- TMEM176A (transmembrane protein 176A)
- EIF3F (eukaryotic translation initiation factor 3 subunit F)
- OMG (oligodendrocyte myelin glycoprotein)
- ALDH1L1 (aldehyde dehydrogenase 1 family member L1)
- EFNB2 (ephrin B2)
- TM4SF4 (transmembrane 4 L six family member 4)
- NR2F2 (nuclear receptor subfamily 2 group F member 2)
- SYNC (syncoilin, intermediate filament protein)
- CRYM (crystallin mu)
- SH2B1 (SH2B adaptor protein 1)
- ZNF696 (zinc finger protein 696)
- ATP10B (ATPase phospholipid transporting 10B (putative))
- EDA (ectodysplasin A)
- TJP1 (tight junction protein 1)
- CAMKMT (calmodulin-lysine N-methyltransferase)
- APBA3 (amyloid beta precursor protein binding family A member 3)
- PRPF18 (pre-mRNA processing factor 18)
- FN1 (fibronectin 1)
- REPS1 (RALBP1 associated Eps domain containing 1)
- WDR55 (WD repeat domain 55)
- TNS1 (tensin 1)
- NBL1 (NBL1, DAN family BMP antagonist)
- ANGPTL4 (angiopoietin like 4)
- SPPL2B (signal peptide peptidase like 2B)
- HOXD11 (homeobox D11)
- CHRNA10 (cholinergic receptor nicotinic alpha 10 subunit)
- CASZ1 (castor zinc finger 1)
- CACNG3 (calcium voltage-gated channel auxiliary subunit gamma 3)
- VSNL1 (visinin like 1)
- ACRV1 (acrosomal vesicle protein 1)
- ETAA1 (ETAA1 activator of ATR kinase)
- IQCC (IQ motif containing C)
- FMO1 (flavin containing dimethylaniline monoxygenase 1)
- BLZF1 (basic leucine zipper nuclear factor 1)
- AQP6 (aquaporin 6)
- FGD1 (FYVE, RhoGEF and PH domain containing 1)
- RASL11B (RAS like family 11 member B)
- GPR107 (G protein-coupled receptor 107)
- PDGFA (platelet derived growth factor subunit A)
- AFDN (afadin, adherens junction formation factor)
- THNSL2 (threonine synthase like 2)
- MEAK7 (MTOR associated protein MEAK7)
- COL9A3 (collagen type IX alpha 3 chain)
- BMP7 (bone morphogenetic protein 7)
- PMEPA1 (prostate transmembrane protein, androgen induced 1)
- SPARCL1 (SPARC like 1)
- CACNB4 (calcium voltage-gated channel auxiliary subunit beta 4)
- CILP (cartilage intermediate layer protein)
- LILRB2 (leukocyte immunoglobulin like receptor B2)
- SLC17A2 (solute carrier family 17 member 2)
- COL10A1 (collagen type X alpha 1 chain)
- GLP1R (glucagon like peptide 1 receptor)
- HFE (homeostatic iron regulator)
- TCP11L1 (t-complex 11 like 1)
- TXLNGY (taxilin gamma Y-linked (pseudogene))
- CRAT (carnitine O-acetyltransferase)
- ZNF668 (zinc finger protein 668)
- NR4A3 (nuclear receptor subfamily 4 group A member 3)
- RGS12 (regulator of G protein signaling 12)
- ALS2CL (ALS2 C-terminal like)
- KPLCE (KPRP N-terminal and LCE C-terminal like protein)
- H4C5 (H4 clustered histone 5)
- MTSS2 (MTSS I-BAR domain containing 2)
- PEX16 (peroxisomal biogenesis factor 16)
- MLLT10 (MLLT10 histone lysine methyltransferase DOT1L cofactor)
- MAPK8IP2 (mitogen-activated protein kinase 8 interacting protein 2)
- LHFPL2 (LHFPL tetraspan subfamily member 2)
- IL21 (interleukin 21)
- CPLX2 (complexin 2)
- TACSTD2 (tumor associated calcium signal transducer 2)
- CACNB2 (calcium voltage-gated channel auxiliary subunit beta 2)
- LOC100129500
- ITIH2 (inter-alpha-trypsin inhibitor heavy chain 2)
- MPDZ (multiple PDZ domain crumbs cell polarity complex component)
- PLCL2 (phospholipase C like 2)
- GPR137 (G protein-coupled receptor 137)
- CLTA (clathrin light chain A)
- FOXA1 (forkhead box A1)
- CD6 (CD6 molecule)
- MET (MET proto-oncogene, receptor tyrosine kinase)
- ELAVL4 (ELAV like RNA binding protein 4)
- ABI2 (abl interactor 2)
- ATF6B (activating transcription factor 6 beta)
- PIGZ (phosphatidylinositol glycan anchor biosynthesis class Z (Gwada blood group))
- CHRM3 (cholinergic receptor muscarinic 3)
- AQP4 (aquaporin 4)
- QTRT1 (queuine tRNA-ribosyltransferase catalytic subunit 1)
- PGLYRP4 (peptidoglycan recognition protein 4)
- GPLD1 (glycosylphosphatidylinositol specific phospholipase D1)
- TAS2R14 (taste 2 receptor member 14)
- OGFR (opioid growth factor receptor)
- NIN (ninein)
- PRKCE (protein kinase C epsilon)
- DCAF15 (DDB1 and CUL4 associated factor 15)

Down-regulated or lower (100):
- MARCHF8
- ACTR3B (actin related protein 3B)
- AHDC1 (AT-hook DNA binding motif containing 1)
- AOAH (acyloxyacyl hydrolase)
- ARFGAP1 (ARF GTPase activating protein 1)
- ARL15 (ARF like GTPase 15)
- ARMC6 (armadillo repeat containing 6)
- ASPSCR1 (ASPSCR1 tether for SLC2A4, UBX domain containing)
- BEST1 (bestrophin 1)
- CBX7 (chromobox 7)
- CGREF1 (cell growth regulator with EF-hand domain 1)
- COG4 (component of oligomeric golgi complex 4)
- CRIP1 (cysteine rich protein 1)
- CSGALNACT1 (chondroitin sulfate N-acetylgalactosaminyltransferase 1)
- CYSLTR1 (cysteinyl leukotriene receptor 1)
- DDX43 (DEAD-box helicase 43)
- DEAF1 (DEAF1 transcription factor)
- DNAJC28 (DnaJ heat shock protein family (Hsp40) member C28)
- DOLK (dolichol kinase)
- DRC9 (dynein regulatory complex subunit 9)
- ENTPD6 (ectonucleoside triphosphate diphosphohydrolase 6)
- ERCC3 (ERCC excision repair 3, TFIIH core complex helicase subunit)
- FBXL15 (F-box and leucine rich repeat protein 15)
- FCHO1 (FCH and mu domain containing endocytic adaptor 1)
- FGF9 (fibroblast growth factor 9)
- FHIT (fragile histidine triad diadenosine triphosphatase)
- FLJ21369
- FLT4 (fms related receptor tyrosine kinase 4)
- GABRB2 (gamma-aminobutyric acid type A receptor subunit beta2)
- GARRE1 (granule associated Rac and RHOG effector 1)
- GRAMD1B (GRAM domain containing 1B)
- H3C8 (H3 clustered histone 8)
- HERC3 (HECT and RLD domain containing E3 ubiquitin protein ligase 3)
- HYAL2 (hyaluronidase 2)
- IFI6 (interferon alpha inducible protein 6)
- IGLL3P (immunoglobulin lambda like polypeptide 3, pseudogene)
- IGLV1-44 (immunoglobulin lambda variable 1-44)
- IMPDH1 (inosine monophosphate dehydrogenase 1)
- INPP5E (inositol polyphosphate-5-phosphatase E)
- KCNK5 (potassium two pore domain channel subfamily K member 5)
- KCNS1 (potassium voltage-gated channel modifier subfamily S member 1)
- KLRG1 (killer cell lectin like receptor G1)
- LRRK1 (leucine rich repeat kinase 1)
- MACF1 (microtubule actin crosslinking factor 1)
- MAK (male germ cell associated kinase)
- MAP3K1 (mitogen-activated protein kinase kinase kinase 1)
- MINDY1 (MINDY lysine 48 deubiquitinase 1)
- MRNIP (MRN complex interacting protein)
- MXD3 (MAX dimerization protein 3)
- NBEAL2 (neurobeachin like 2)
- NDE1 (nudE neurodevelopment protein 1)
- NECTIN2 (nectin cell adhesion molecule 2)
- NOD2 (nucleotide binding oligomerization domain containing 2)
- NOL10 (nucleolar protein 10)
- NXPH4 (neurexophilin 4)
- OR2B6 (olfactory receptor family 2 subfamily B member 6)
- OXTR (oxytocin receptor)
- PARG (poly(ADP-ribose) glycohydrolase)
- PCOLCE2 (procollagen C-endopeptidase enhancer 2)
- PDE8B (phosphodiesterase 8B)
- PLCD1 (phospholipase C delta 1)
- PLEKHM2 (pleckstrin homology and RUN domain containing M2)
- PMFBP1 (polyamine modulated factor 1 binding protein 1)
- POLM (DNA polymerase mu)
- POLR3D (RNA polymerase III subunit D)
- PTDSS2 (phosphatidylserine synthase 2)
- RAB3D (RAB3D, member RAS oncogene family)
- RAB3IL1 (RAB3A interacting protein like 1)
- RAC3 (Rac family small GTPase 3)
- RELB (RELB proto-oncogene, NF-kB subunit)
- RND1 (Rho family GTPase 1)
- RNPEPL1 (arginyl aminopeptidase like 1)
- S1PR4 (sphingosine-1-phosphate receptor 4)
- SALL2 (spalt like transcription factor 2)
- SEC31B (SEC31 homolog B, COPII component)
- SF3A2 (splicing factor 3a subunit 2)
- SLC25A23 (solute carrier family 25 member 23)
- SLC2A6 (solute carrier family 2 member 6)
- SPTLC3 (serine palmitoyltransferase long chain base subunit 3)
- SUSD6 (sushi domain containing 6)
- TAB1 (TGF-beta activated kinase 1 (MAP3K7) binding protein 1)
- TCN1 (transcobalamin 1)
- TERT (telomerase reverse transcriptase)
- TET3 (tet methylcytosine dioxygenase 3)
- TOR4A (torsin family 4 member A)
- TRAF2 (TNF receptor associated factor 2)
- UBQLN4 (ubiquilin 4)
- ULBP2 (UL16 binding protein 2)
- USP18 (ubiquitin specific peptidase 18)
- VNN1 (vanin 1)
- VPS33A (VPS33A core subunit of CORVET and HOPS complexes)
- WDR46 (WD repeat domain 46)
- XPC (XPC complex subunit, DNA damage recognition and repair factor)
- ZHX2 (zinc fingers and homeoboxes 2)
- ZNF280B (zinc finger protein 280B)
- ZNF329 (zinc finger protein 329)
- ZNF41 (zinc finger protein 41)
- ZNF580 (zinc finger protein 580)
- ZNF701 (zinc finger protein 701)
- ZNF816 (zinc finger protein 816)
